GFI1B KO MOUSE GSE20655 CREEDSID GENE 3013
Mus musculus, Enrichr library TF Perturbations Followed by Expression

Study: GSE20655
Set type: genes differentially expressed after knockdown, knockout, mutation or overexpression of the named gene
Resource: http://www.ncbi.nlm.nih.gov/geo/

Up-regulated or higher (242):
Ccbe1, F2r, Grtp1, Wdr5b, St8sia6, Gata2, Anxa6, Lsmem1, Il36g, Ptn, Kcnrg, Mir20a, Cd3g, Gstm2, Gda, Serpine2, Mir302d, P2rx7, Cap2, Mindy1, Rab27b, Ncoa3, Gp5, Snord49a, Dctn4,
Arhgef3, Pitpnc1, Snord33, Igkc, Plek, Flnb, CSF2RBP1, Clec1a, Tmem215, Arfip1, Arl10, Ak1, Pgr, Saxo6, Kcnj5, Nrgn, Apc, Gas2l3, Gcsam, F2rl2, Nkg7, Zyg11b, Art4, Ankrd29, Trpc6,
Tmem243, Alox12, Stx3, P2ry1, Dennd5b, Tmem184c, Reep2, Pfkfb2, Rftn1, Rnf115, Ppil6, Mfsd11, Ciart, Snord35b, Adcy6, Maoa, Kif1b, Mfsd2b, Tnip3, Poc1b, Ehd3, Rhoj, Npr2, Aff4, Syne2,
Slc14a1, Hivep2, Gucy1a1, Mknk1, Clec9a, Taf4b, Galnt6, Lix1l, Renbp, Mir32, Irag1, Prkca, Snora23, Khdrbs3, Stk38l, Vcl, Gbp4, Rgs10, Clca1, Cttn, Ptbp2, Rarb, Ppif, Naaladl2, Amelx,
Dock1, Calml4, Tmx4, Cep55, Dgke, Cc2d2a, Niban1, Neb, Fyb1, Vwf, Fkbp1b, Prg2, Psma8, Mtss2, Psd3, Pbx1, Phactr1, Kctd1, Slc9a9, Osm, Mir370, Rnf217, Gucy1b1, Cdkl5, Dsp,
Spata22, Gspt2, Snord34, Nbeal1, Ufsp1, Timp3, Pex1, Abhd2, Nupr1, Ica1, Myo6, Myh9, Zc3h12c, Ap3m2, Npff, Fyn, Pf4, Mical2, Cd46, Mfge8, Atp2a3, Zfp37, Rasgrp3, Hacd3, Dhrs3,
Sfxn4, Cacna1e, Septin11, Med12l, Cd9, Cd180, Tnfsf4, Srgap3, Eid3, Rad9b, Pde10a, Zfpm1, Pggt1b, Cuedc1, Spats1, Plagl1, Nucb2, Rab2b, Mid2, Lrrc8b, Havcr2, Grap2, Qtrt2, Tnik, Pde5a,
Cavin2, Bmp2k, Nrep, Xist, Mir302c, Nckap1, Vsig2, Itga2b, Gpr87, C1galt1, Clca2, Treml1, Nbas, METTL2A, Amy1, Pon3, Nudt11, Robo3, Snord73a, Lgals1, Map3k20, Ppbp, Airn, Nol4l, Ralgapa2,
Ndrg1, Clec1b, Chl1, Stk39, Npas2, Ube2e2, Slc35d3, Ccrl2, Bbs2, Cdk12, Ltbp1, Rai2, Snord15a, Slc36a4, Nf1, Gfi1b, Hdac9, Myo5c, Tpk1, Tjp1, Mir302b, Mir24-1, Apoe, Cdk6, Snord61,
Cplane2, Nr2f6, Itgb3, Sgk1, Slc35e3, Pnpla8, Snora2b, Plxnc1, Nexn, Cstf3, Pld1, Gnb4, Myom1, Samd5, Lypla2, Klf8, Ache

Down-regulated or lower (231):
Abcb4, Abcd2, Acer3, Acot9, Add2, Adgrg7, Adss1, Ahsp, Ak4, Alad, Alas2, Alg14, Anxa3, Aoah, Apool, Aqp11, Aqp9, Armcx1, Arrb1, Arsb, Dok1, Aspn, Atp1b1, Atp1b2, B9d2,
Bcdin3d, Bex2, Bglap, Bloc1s3, Blvrb, Btnl10, C1qtnf12, Camp, Camsap2, Cby1, Ccdc125, Ccdc149, Ccl3, Ccnb1, Ccnc, Ccne1, Cd2, Cd244a, Cd48, Cd74, Cdca3, Cenpa, Cenpw, Cfh, Clec12a,
Cnn3, Col1a1, Col1a2, Cpox, Crcp, Csgalnact2, Ctse, Ctsg, Dbf4, Dcn, Ddias, Ddx3y, Desi1, Dhcr24, Dhrs11, Dkkl1, Dntt, Eef1e1, Elane, Ell2, Enkur, Ermap, Etv3, Fabp7, Fam169a,
Fam171b, Fam72a, Fbp1, Flt3, Foxa3, Gen1, Gjb3, Glipr2, Gna15, Got1, Gria3, Gypa, H19, Haao, Hebp1, Hemgn, Hint3, Ifi209, Ifit1, Igf2bp2, Igkj1, Il18rap, Il1r1, Il1rl2, Immp2l,
Ipcef1, Irf8, Iscu, Isg20, Isg20l2, Itgb5, Kcnip3, Kdm5d, Kel, Klhl12, Kmo, Kynu, Lclat1, Lcn2, Lhcgr, Lhpp, Lonrf3, Ltb, Ly86, Mc2r, Mc5r, Mcemp1, MIR103A2, Mir15a, Mir186,
Mir409, Mirlet7d, Mnd1, Mrpl54, Ms4a3, MT2A, Mtx2, Mylpf, Myo1d, Nat1, Ncam2, Nqo1, Nr1i3, Nrp1, Nudt9, Nxpe2, Olfm4, Otulinl, P2ry10, Padi2, Pcgf1, Pcp4l1, Pglyrp1, Pglyrp2, Pinx1,
Pip4k2c, Pkhd1l1, Pla2g12a, Pmch, Poc1a, Pofut4, Ppp1r18, Prss35, Prtn3, Psmc3ip, Pstpip1, Ptges3l, Pus10, Rarres1, Rassf2, Rhag, Rhd, Rnu12, Rps13, Rsad2, Satb1, Cd36, Sgms2, Sigmar1, Ska3,
Sla2, Slc11a2, Slc16a10, Slc25a21, Slc35f2, Slc38a5, Slc4a1, Slco3a1, Snora24, SNORA2C, Snora52, Snora69, Snora73b, Snora74a, Snora7a, SNORD103C, Snord118, Snord1b, Snord49b, Snord58b, Snord68, Spaca1, Sparc, Sphk1, Spire1,
Spta1, St8sia4, Stom, Tacstd2, Taf12, Taf5l, Tent5a, Tespa1, Tfrc, Tlcd4, Tm2d2, Tmem14c, Tnfsf10, Trdmt1, Trim10, Trim13, Tspan5, Tspan8, Tspo, Tspo2, Tstd2, Tstd3, Ttc8, Tubg1, Ublcp1,
Uty, Vps37c, Wfdc2, Zfp30, Zkscan6, ZRSR2P1
